Set: Th1 Tr1 Tneg Malaria GSE139990 1
Species: Homo sapiens
Database: Enrichr library RNAseq Automatic GEO Signatures Human
Study: GSE139990
Set type: genes differentially expressed between conditions of a GEO RNA-seq study

Up-regulated or higher (250):
TMC6, ENTPD7, APOBEC3C, TSC22D4, SPSB3, ASF1B, THBS1, ESYT1, GAPDH, PLCXD2, UCP2, PAM, TMEM43, HMGB1, SMOX, NAB2, SPTSSA, SAPCD2, CREB1, TMEM62, ZC3H12C, PKD2, UHRF1, SRGAP2, GZMB,
APOBEC3G, CDCA5, WDFY1, AKR7A2, GFER, LAMTOR2, KANK3, CD70, GCNT1, RDH10, TRIP13, RUNX2, CCL4, GOLGA5, RAB27A, ATP9A, DVL3, SH3BP5L, OSBPL3, APOBEC3H, UNKL, GZMK, BIRC5, CD27, RWDD2B,
ATE1, CTSD, USP48, MAF, ETFB, ARHGAP18, BAK1, SNX10, CCNF, UBASH3B, EML3, ANXA5, RECQL, KIF20A, APOBEC3D, DYNC2I2, HECTD2, ZNF101, USO1, NSF, RAB11B, HMGB1P5, TYMP, CENPF, ZNF227,
GPATCH11, SRXN1, PEX2, RDX, ALOX5AP, SEPHS2, TOP2A, METRNL, NCAPG2, NUSAP1, UEVLD, CYBA, TNFSF10, SMAD7, VDR, ARFIP1, TARS2, TM7SF3, GDAP1, MCM5, IFNG, LAIR2, NKG7, MINPP1, PPFIA1,
SLC35F5, INPP1, ALG6, PRF1, RFXANK, ANXA2, YWHAH, EED, GPX1, MAST3, SLAMF7, CTSB, EDARADD, POLA1, G6PC3, IDE, SPHK1, GBA2, AP1S1, ANP32E, RAB4B, DLG5, CDCA2, VANGL1, ITPRIPL2,
TMEM273, PYHIN1, HDAC7, FRAT2, SLC27A2, ABAT, FUNDC1, CILK1, INTS6L, MYL12A, EFHD2, RGS3, JAKMIP1, PBK, LPCAT1, PRKCQ, GYG1, EOMES, APPBP2, CTSC, IL18RAP, LITAF, SLC35G2, ZEB2, ACOT7,
RRM2, SELPLG, RP4-742C19.12, CXCR3, PTTG1, CCR5, RCC1L, PDCD1, ERLEC1, CENPE, KIFC3, HNRNPLL, GALM, NCOA2, PDCD10, ADA, MICB, CREB3L2, AKT1, POLQ, SEL1L3, NLRX1, EDEM3, LAG3, FBXL19,
SPN, KIF1B, TBC1D31, MIS18BP1, S100A4, TBCE, PLEK, TMBIM1, DPP3, HMGB3, BLM, DOCK11, IGF2R, CDKN3, KAT2B, FBXW11, CERK, DLG3, CARMIL3, RRBP1, GIMAP5, LAX1, AGGF1, CST7, TSPOAP1,
CCL3, SNTB2, STIM1, ACOX3, TRAF5, H1-2, ANLN, ECHS1, FCHSD2, PRC1, ATP6V1D, CDCA8, TIMMDC1, MKI67, ACTN4, SRGAP2C, TRIOBP, FOXP4, TNFRSF1A, ADAP1, TP53I13, ORAI2, CASP3, CD58, GSDMD,
EDEM2, GTF2IP4, RPS6KA1, WIPI1, KCNK6, SLC2A8, TOR3A, ITM2C, DDX19B, DENND3, SNX14, HJURP, PTMS, ZNF638, HDAC8, SLC4A2, CKAP2L, PPP1R3D, UBE2J1, ZFYVE21, SERAC1, CCL5, MBOAT7, DCPH1, RBPJ

Down-regulated or lower (250):
VAMP2, NFIC, MAML3, CEP85L, RPL7, ANKS6, LONRF3, PRPF8, TOP1MT, DDX24, NOL7, HNRNPA1, HSP90AA1, PDK1, DENND5A, ADGRL1, MATR3, HOMER1, SREBF2, PHF10, MAPK1IP1L, MTURN, HNRNPK, EEA1, KIFC2,
NKX3-1, MYO1B, TXLNG, ZNF565, MAMLD1, ZNF770, PRMT2IP, PDZD8, MYO15B, PRRC2B, BCL9, RPL5, STK17B, GFI1, POGK, DHX15, TNK1, IL1B, RPL4, TMEM38B, FUS, SLC22A17, FYB1, RPS25, DDX20,
ZC3H6, NUS1, HPRT1, TADA1, NBPF9, DCAF1, OBSCN, ATP6V0A2, KBTBD11, CNKSR2, MAP4K4, RP5-1187M17.10, AGRN, FER, PCBP2, SESN3, TP53BP2, TRABD2A, LTA4H, CD55, CDC42SE2, HNRNPU, DUSP8, IPO7, OTUD4,
RPS13, SPRY2, ARRDC4, SPART, RALGPS2, DENND4A, BRAF, RNH1, NFKB1, ZNF639, LGMN, ABCF1, RNF138, NAF1, APP, OAT, SF1, RPL31, HSP90AB2P, GNL1, MPZL2, NELL2, IGF1R, CD7, BCL11B,
ATN1, FLT1, HNRNPA3, GALNT11, IL3RA, TRPM5, ATF1, SACK1F, PDCD4, CD47, TRIM44, WBP11, HINT1, ELL2, NFKB2, PPRC1, PLCL1, ZBTB24, SINHCAF, PKIA, CCDC85C, CHD7, DOCK10, GRIK5, SERBP1,
ITK, RPL22, NAP1L1, NFIX, ANPEP, AK5, ZCWPW1, RNPS1, ATF7IP, SATB1, SLC7A6, RPL23, FNIP2, DCP1A, RBMS1, KLHL29, PPTC7, ADTRP, EEF1A1P19, USP14, RPL30, RIPK4, BCORL1, EEF1A1, TAF4B,
FOSL1, KCNG3, ZDBF2, IRF1, NRARP, GNAI1, LRP6, SSB, RPLP2, AIF1, RACK1, RSAD2, CYTIP, PPFIBP1, PAK1, SCML2, RPS3A, ZEB1, ZNF614, NBEAL1, NET1, S1PR1, ADNP2, IKZF1, SEC31A,
MT2A, HOOK1, HIVEP1, INSIG1, UBQLN2, AKT2, MEGF6, NPAS2, RPL37, ENO2, NOTCH2, AEN, GGT7, NRIP1, LRRN1, FAM169A, HIF1A, EPB41L2, RETREG1, PRRC2C, DDX39A, RAD1, LEF1, HNRNPA0, PDE7A,
IRF2BPL, RPS20, SCML1, CTD-2287O16.1, FAM117B, ZNF629, USP6NL, EEF1G, PLA2G12A, MBNL3, DHX9, DEAF1, PHF20L1, HIPK1, ZNF236, HNRNPM, ZSWIM1, TSPYL2, EZH2, USP36, POC1B-GALNT4, ZNF506, RYBP, PCSK5, ZBTB10,
THAP2, PATL1, INPP5A, SLC23A2, HIC2, ARHGAP5, XRCC6, TNFRSF10A, DACT1, RNF144A, NUFIP2, KCTD12, ZDHHC9, CLDN1, FAM20B, SLC29A2, ZBTB11, FNBP1, AEBP1, RP11-632K20.7, SLC16A1, ZBTB18, SLC22A23, IBA57, PNN
